Gene list: Down-regulated Genes In Dorsal Root Ganglia Of Dox Treated FRDAkd Mice At 16 Wk GSE98790
Species: Mus musculus
Database: Enrichr library HDSigDB Mouse 2021
Study: GSE98790
Set type: gene signatures collected for Huntington's disease research
Resource: https://www.hdinhd.org/

Genes (19):
- Ccn2 (cellular communication network factor 2)
- Col6a1 (collagen, type VI, alpha 1)
- Egr1 (early growth response 1)
- Eln (elastin)
- Epas1 (endothelial PAS domain protein 1)
- Errfi1 (ERBB receptor feedback inhibitor 1)
- Flt1 (FMS-like tyrosine kinase 1)
- Hspa1a (heat shock protein family A (Hsp70) member 1A)
- LTO1 (ABCE maturation factor)
- Lypd2 (Ly6/Plaur domain containing 2)
- Ogn (osteoglycin)
- Plekha4 (pleckstrin homology domain containing A4)
- Prkcz (protein kinase C, zeta)
- Pttg1ip (pituitary tumor-transforming 1 interacting protein)
- Rab31 (RAB31, member RAS oncogene family)
- Rhoj (ras homolog family member J)
- Saraf (store-operated calcium entry-associated regulatory factor)
- Tug1 (taurine upregulated gene 1)
- Zbed3 (zinc finger, BED type containing 3)
